Gene list: CLPP
Species: Homo sapiens
Database: Harmonizome dataset CM4AI KOLF21J CRISPRi Gene Perturbation Atlas
Description: caseinolytic mitochondrial matrix peptidase proteolytic subunit. The protein encoded by this gene belongs to the peptidase family S14 and hydrolyzes proteins into small peptides in the presence of ATP and magnesium. The protein is transported into mitochondrial matrix and is associated with the inner mitochondrial membrane. [provided by RefSeq, Jul 2008] (NCBI Entrez Gene Database, 8192)
Set type: gene perturbation
Association: gene-gene perturbation associations by differential expression of gene A following perturbation of gene B
Measurement: gene expression by RNA-seq

Increased expression (258):
IL12RB1, CRB1, ATG9B, NDST4, TNNI1, PNMA5, TM4SF20, PCDHGB3, TBX18, CLEC19A, SGPP2, SSTR5, KCNMB1, SPINK1, SERPINA10, CPNE7, ZNF98, KLHL35, MS4A6E, SRL, GJA9, SIX1, HMGCLL1, SPOCK2, SLC26A9,
ALOX15, KNG1, GPR26, VAMP5, PRDM13, PTGS1, TMC8, OVCH1, KLLN, HMX3, LDHC, RNF39, CYP4A22, TWIST1, RASGRF1, FXYD2, ADH6, B3GNT8, OTUD6A, RAPSN, SFTPB, BSX, C3orf22, PTGER1, MS4A15,
LCN10, RLN1, NEUROG3, CRYGN, TMCO5A, CD22, RBBP5, CSNK2A2IP, PNLIPRP3, PNLIPRP1, LDB3, BNC1, RCVRN, RHCG, SPRR2A, TEDDM1, BDKRB2, MYEOV, XKR3, RASD2, OTOF, EIF2S3B, TEKTL1, FAM240C, C17orf113,
CFAP73, CFAP299, UBE2L5, FREY1, CCDC190, SLC49A3, JAML, MSANTD5, NIBAN2, HNF1A, LTB, SLC22A25, ANXA13, COL6A6, CALCA, ZSWIM7, ERVFRD-1, TRIM61, CLDN5, PCDHB12, DMP1, IL15RA, PCDHA7, PTP4A1, MSX1,
IL16, PXDC1, COX8C, NPIPB8, GPR83, IL1RN, WIPF3, CCR9, CCR3, CFAP45, SLC9A2, APOBEC4, PCDHA3, ZC2HC1B, ROM1, PRTN3, LRRC36, FNDC1, DLX3, DNAJB13, B4GALNT2, IGFBP1, RAD21L1, ZNF703, KRT17,
TM9SF4, PRRX1, STMND1, PTGDS, CSF3R, CA5A, CALML6, HUS1B, PLA2G4E, SLC6A20, NT5DC4, PIP, DQX1, KCNK7, LRRC26, TEX12, TRIM55, FAM209A, BAHCC1, CRHR1, CLEC18C, ZFP92, HOXD1, LAIR1, OTC,
ADGRA2, ZGLP1, DGCR6, ITGB2, TIGD7, TAS2R50, PRM1, SLC6A17, SCARF1, CD34, LANCL3, DEFB135, ALG13, CPOX, KCTD13, PLCD4, MST1R, ANXA1, SDSL, NPY2R, CHRDL2, OR6B1, GHRH, GOLGA8R, FCER1G,
VPREB3, NEUROD2, ICAM2, MAGEC3, LOXL4, BCL2L15, SLC38A2, CD8A, TRPM8, POTEF, PCDHGB5, LRRC31, OR11G2, GLT6D1, EEPD1, GH1, TMPRSS13, BPIFC, TTC36, ST18, GPSM3, CCDC152, HEPHL1, DPM2, FAM193A,
FHIT, TGFB3, HPSE, PLXDC2, AQP11, OSBP2, ITPRID2, RAD54L, NEFL, CYP3A43, NAP1L5, SHD, AFG2A, SOWAHB, SPINT2, SPOP, CD177, CWC22, TSEN34, ECI1, TTC27, NCAPG, FER1L5, CLDN10, MAPKAPK2,
B3GNT5, GDAP2, FABP6, MTBP, TENT2, DUSP13B, ERC2, PGAM2, IDI1, PHLPP1, ZFAND6, ANKRD11, DISP3, TRAPPC10, SF3B4, ZHX3, CAND2, MLF1, ALG5, PRKN, NOP14, ANKRD33B, IDNK, EXTL3, EPS15L1,
THAP1, PPP1R15A, METTL15, TCTN3, HSD17B3, IGLON5, ZNF85, TACO1

Decreased expression (114):
TMED3, SLC4A9, RTL8B, ZNG1C, KCND2, PNCK, TCEANC, B3GALT4, CCDC158, ZNF611, MSH2, SLITRK4, CFAP52, TFCP2L1, PDLIM4, MRPL4, ZNF584, SMIM18, ZNF579, GLTP, RPH3AL, TAS2R20, PWWP3B, MSANTD4, TIMM13,
GREM2, LEKR1, ZFP28, PGM5, GDF6, VCX, PAX6, HORMAD2, OR2A42, MUC6, OR2A5, KCNH3, C17orf114, PAG1, TSPOAP1, HCRT, LYG1, AQP4, DRD3, CBLIF, PPP1R14C, EGR2, IDI2, HAO2, MST1,
ABCC11, YPEL4, MYZAP, CD8B, CLPP, KIFC2, SGF29, ASB2, C1orf35, IGF1R, PSMA7, THAP6, PTPRD, MCM3AP, PPP1R18, ZDHHC5, KIF1C, HMGCL, PMP22, FHIP1B, TFF3, PANX2, RAD54L2, ALDH2, TCF7L2,
PNMT, NIPAL3, MAD1L1, TSPAN9, SRRD, AFG3L2, NR3C2, CYP2B6, SHROOM3, SRSF4, NBPF26, SUPT16H, UHMK1, NREP, TRABD, COQ5, FEZF1, CEP104, C5orf15, KAT6B, MARCHF6, POMP, SUSD6, RBMS3, ZIK1,
CUL7, KCNK12, TAOK3, RPRD1A, VRTN, PINX1, ELMOD2, TMEM14C, UQCR10, EFR3A, TLN1, DCAF11, ZNF675, STARD10
